Interleukin 1β_rat_insulinoma cell line_GDS4332_ligand:182
Homo sapiens, Enrichr library Ligand Perturbations from GEO

Study: GDS4332
Set type: genes differentially expressed after treatment with a ligand
Resource: http://www.ncbi.nlm.nih.gov/geo/

Up-regulated or higher (325):
CTNNB1, HMGCS1, SOD1, MYCBP2, LOC100365106, PTGES3, FAT1, PRRC2B, BACE2, SHQ1, SEMA4B, ATP8B1, HIVEP1, CDC42EP3, UBE2E3, UBA2, HIVEP2, RIPK2, RPL22L1, ARRDC1, NT5C3A, RAB21, MBD1, HADHB, PARP14,
FOXP4, LOC100125365, MAT2A, DUSP5, BTG1, ABCC8, RNF14, FHL2, RPL17, UBD, CNKSR3, PNRC1, BIRC3, DDIT3, RT1-M3-1, CCL20, LAMTOR3, RAPGEF5, DTX3L, CPE, TLCD4, H2AZ1, MCL1, MANBA, SGMS1,
ATP2A3, PDZK1IP1, SNX11, GADD45B, CACYBP, ANAPC5, ARG1, RFX5, FNDC3B, DDX39B, VPS37A, RPS16, OST4, STX6, TUBB2A, LCP1, MAP3K4, HES1, SIAH2, JUNB, PGRMC1, SAT1, IAPP, PPP1R15A, SDC4,
LOC100363005, RPL7A, PITPNB, RPL37, ARF4, YWHAH, PPP1R11, RPS15A, GBP2, RRAS2, LTB, PARP8, LOC100361467, UGDH, FRMD8, CXCL11, NFKBIZ, ETV3, CACNB3, ATP5F1A, PKDCC, USPL1, SKIL, VGF, MGST1,
ST14, KLF10, CXCL1, NDFIP2, CLIC1, ABTB2, ETS2, EEF1E1, LOC502894, F11R, LONP2, NFKB2, RGD1309621, DAB2IP, AGRN, C2CD4B, GLRX3, PDE9A, IL13RA1, EIF3G, KLF5, NFKBIE, NUP210, LOC691995, STX7,
PCP4, PEDS1, BZW1, LOC100363331, CKMT1B, CHMP5, UBE2Z, SLC2A2, RGD1565002, MARCHF5, PACC1, ELF3, RPS12, PSME2, CD83, EIF4G2, CPEB4, ELOB, CD69, HMGN2, IFNGR2, RPS18, SUN2, SLC39A1, SYNJ1,
SOD2, BIRC2, PAWR, CSF1, SPINT1, SNX25, FAS, LASP1, SLC25A3, DSEL, ACSL5, LMBRD1, NUP153, PIM2, CNBP, KCNN1, ALCAM, RPL6, MED21, RPS21, RGD1562079, MRPL22, PPP4R2, SAE1, LY6E,
TP53, B2M, RIPPLY3, CAND1, CXCL16, P8, GADD45A, NPDC1, LOC100363783, TXN, MAPK6, ODC1, GRAMD2B, MTMR14, DNAJA1, BAIAP2L1, ARPC3, RPS6, GCGR, INTS13, CXCL2, DNAJC12, IFI44L, EIF3F, LOC678880,
NFKB1, PPM1D, DTX2, B3GALNT1, RPS17, PCYOX1, CNOT12, IER3, RELT, COPS6, TRAF3, TFRC, RGD1563091, RAB5A, MVP, BCL10, CXCL10, SLC37A1, RPS14, G3BP1, LOC100360150, HMX1, CLNS1A, RIPK4, IFNGR1,
PTBP3, TP53INP2, HMGCR, DUSP1, STX11, GPBP1, CKS2, EIF3I, KIF23, SMIM3, BTAF1, TMEM132A, YWHAG, PLAC8, NNAT, DDX5, IGFBP7, AKIRIN1, ZFP36, CNIH2, CSTF2T, ENC1, TP53I11, MAP2K3, NFKBID,
CDC42SE2, RBM47, TMEM252, XBP1, ARHGAP8, CHGB, MAPK3, ABCG3L4, ATP6V0E1, IGF1R, PSMA6, JAK2, LSR, FGFR1OP2, EIF3M, ZC3H12A, SOCS6, PGAM1, ATP1B1, S100A5, EZR, ITM2B, SMPD3, LGALS3BP, LRP11,
TJP2, ICAM1, CEBPG, RNF115, RGD1305592, MICALL2, KPNA2, NDUFAF4, FBXL15, NEURL3, CDH1, SNRPEP2, RAB11FIP3, TRAF4, DZIP1L, ZMIZ1, RAP1GAP2, JPT2, PAK4, EPHA2, ELAVL4, MRFAP1, PLPP1, HINT1, EXOC6,
ACSL4, MAPKAPK2, SSRP1, PPP1CC, NAB1, NFKBIA, IRF1, MT-CYB, ZNHIT3, RPS4X, MORF4L2, ACTG1, ZFP275, KPNA3, RGD1310553, EIF3B, MED23, TNIP1, CALR, HS2ST1, STIP1, TIAL1, HSPA5, TLCD1, SEMA4A

Down-regulated or lower (275):
CREB3L1, ID1, NUDT11, DYNLL2, VWA5B2, YTHDC1, HNRNPA0, FKBP1A, NOP10, PRKAR1A, GPRIN1, RALY, GAST, MLXIPL, NR4A2, PTPMT1, COX5B, NDUFA12, TMEM130, CKB, CCDC61, RPL23A, INS1, TMED2, UCP2,
HSPE1, PLCXD3, RIMBP2, PTPRS, PRELID3B, GADD45G, ENTPD3, COX7A2, PSMA7, ALDOB, KMT5A, DPYSL2, EIF4A1, LOC100360056, LOC100911177, FLCN, PDIA3, PFDN1, GNB2, TMED9, DDX41, YWHAE, AKR1C19, RPS2, TECR,
TNK2, ERH, PCBD1, RPS8, CAP1, SUOX, IRS2, INSIG1, NOCT, CYTH2, ST3GAL1, ADRA2A, GNAS, GAPDH, CDC42, UQCR11, NEUROD1, RGD1306058, BSG, NDFIP1, PRNP, KDELR1, GANAB, HMGB3, NUCB2,
PRR15L, RPL18, UFM1, RPL31, RGS17, FOXA2, LOC100912041, ANKRD10, MRPL33, ATP6AP1, FGL2, COX6C, MCM4, G0S2, LOC363306, SLC9D1, RPLP0, TIMM13, TSHZ1, ATP5MC2, RNASEK, LPCAT3, SLC25A1, HNRNPU, HRAS,
GPD1, RPL35, GCG, FOXJ3, RHOA, ACTB, RPL26, NDUFA3, UBXN4, RPS10, RPL9, COX7A2L, CCK, SOWAHC, TUBA1C, CASR, COX7B, DYNLL1, EEF1A1, PCSK1N, UBA1, HNRNPD, BMP3, ISL1, SETD8-PS1,
POR, COX8A, DCTN3, SHOX2, DISP2, ATP5MF, PRLR, SESN2, UMPS, ELOVL2, PAFAH1B1, RNF10, MAP1B, EMB, DDOST, ANP32B, PRDX1, SYVN1, EPM2AIP1, SCT, SMAD2, HSP90B1, NDUFV3, LOC501091, MAGED1,
RAB5C, APH1A, FIS1, MAP3K12, TM4SF4, OCIAD1, CFL1, PRSS23, ATP5PF, FUS, CBX6, IL6R, ZFP395, U2AF1, TMEM185A, PRELID1, EIF5A, KCNJ11, PEBP1, B4GALT6, ETNK1, PSAP, SRRM2, TENT5A, TPT1,
REEP5, KIT, CD63, FKBP4, TFCP2L1, FTH1, PIGX, SPTAN1, RUNX1T1, PCBP2, RAB3A, RNF112, RPL11, PPP1CA, S100PBP, PAICS, HMGB2, SEC61G, KLHL23, ID3, PTMA, TTYH2, VDAC1, SNRPG, EGR1,
CST6, NPM1, MCF2L, COX17, LOC100363838, TOB1, MRPL27, SQLE, CFAP144P1, DNAAF5, COA3, UBE2L3, DBI, PRPH, GDI1, PCNA, NRSN1, SWI5, PHTF2, SCD, TMSBL1, COMT, NKX6-1, BHLHE40, RPL36A,
ATXN2, OXR1, RPL21, SRSF1, CD164, EIF1, ZH16, NDRG1, LOC301124, HCFC1R1, GLUD1, BTBD3, LOC100912093, RPL13A, UBE2S, ZFP91, UBC, SNRPN, GTF2IRD1, ALDOA, MARK3, NAP1L5, KDELR2, PBX2, KLHL7,
SNRPD3, ING2, MID1IP1, REEP6, PFN1, MT-CO1, AP1S1, COXFA4, PIP5K1B, APP, ROMO1, YJEFN3, HBEGF, DRAP1, HSP90AB1, GAS5, HSPA8, GDE1, CSRP2, HNF1A, WDR6, CALML4, BTF3, CCND2, ETV1
